# CPC011 A375 6H-topotecan hcl-10.0

Organism: Homo sapiens
Source: Enrichr library LINCS L1000 Chem Pert
Set type: genes differentially expressed after treatment with a drug or compound
Resource: https://clue.io/

Up-regulated or higher (167):
ABCC3, ABCE1, ABHD2, ABHD5, ACADL, ACOX1, ACYP2, ADAM17, ADAM20, ADAMTS7, ADCK2, ADIPOR1, AFF1, AGRN, AK2, AKR1C1, ALDH3A1, ALDOA, ANXA11, AP2S1, ARFGAP1, ARHGAP33, ARHGAP35, ARID5B, ARMC1,
ARSD, ATP1A1, ATP2B3, ATP5MJ, ATXN2L, AURKA, BCLAF1, BNIP3L, BRWD1, C11orf71, C6orf62, CACNA1I, CACTIN, CALU, CARMIL1, CASP1, CBLL1, CCDC59, CCDC91, CCL4, CD44, CD6, CD84, CDC14A, CDC27,
CDH6, CENPS, CHD8, CLDN7, CLEC1B, CLN5, CLN8, CNOT3, CNOT8, COPZ1, COPZ2, CPNE6, CTNNA1, DCAF11, DDB2, DERA, DHRS12, DHRS7, DHX9, DLEC1, DMD, DNPH1, DPM2, DPT, EDEM3,
EMC7, EN1, EPS8, EPS8L2, FHL1, FN1, G3BP2, GABBR2, GAPDH, GH1, GHR, GLP2R, GMDS, GNAI3, GP2, GTF2E2, H2AC11, H4C4, HDGFL3, HNF4G, HOMER2, HYMAI, ICAM3, IDH2, IFI44L,
IFT81, IGFBP1, IGFBP2, IGHM, IL12A, INVS, ITGAE, ITGB3, KIF18B, KNOP1, LAMB4, LAP3, LARP1, MFNG, MIF, MRPL24, MTMR8, NALF2, NOS3, NOX1, NPAS1, NPBWR2, NR2F6, NRSN2, NRTN,
NTRK2, NXT1, OLFML2B, OPRM1, PGR, PHKB, PLCB3, PMP22, PMPCA, PMS2P3, PNLIPRP2, PPP2R3C, PPP2R5D, PRCP, PSMB4, PTGDR, PTPRF, RAD51C, RAMP2, REEP5, RETREG2, RNF34, RREB1, SLC26A1, SMNDC1,
SMYD3, SOX11, ST3GAL6, SUV39H1, TAF1A, TBC1D1, TCOF1, TM4SF1, TMEM97, TMT1A, TRIM13, UBE2C, UBQLN2, UTP14A, XBP1, ZNF148, ZNF287

Down-regulated or lower (105):
- EVL (Enah/Vasp-like)
- CELF2 (CUGBP Elav-like family member 2)
- CX3CR1 (C-X3-C motif chemokine receptor 1)
- NUP93 (nucleoporin 93)
- EEF1E1 (eukaryotic translation elongation factor 1 epsilon 1)
- TRAK2 (trafficking kinesin protein 2)
- ABCB8 (ATP binding cassette subfamily B member 8)
- CDC42 (cell division cycle 42)
- DDX4 (DEAD-box helicase 4)
- CYP39A1 (cytochrome P450 family 39 subfamily A member 1)
- GABRP (gamma-aminobutyric acid type A receptor subunit pi)
- SYPL1 (synaptophysin like 1)
- KIF20A (kinesin family member 20A)
- GRIN1 (glutamate ionotropic receptor NMDA type subunit 1)
- OSBPL7 (oxysterol binding protein like 7)
- ZSCAN9 (zinc finger and SCAN domain containing 9)
- TSPAN3 (tetraspanin 3)
- DDX17 (DEAD-box helicase 17)
- RAB11FIP2 (RAB11 family interacting protein 2)
- GABRR2 (gamma-aminobutyric acid type A receptor subunit rho2)
- AGBL5 (AGBL carboxypeptidase 5)
- HCN2 (hyperpolarization activated cyclic nucleotide gated potassium and sodium channel 2)
- DCAF8 (DDB1 and CUL4 associated factor 8)
- DSP (desmoplakin)
- NPRL2 (NPR2 like, GATOR1 complex subunit)
- CALU (calumenin)
- SEC61A2 (SEC61 translocon subunit alpha 2)
- TLCD3A (TLC domain containing 3A)
- AMDHD2 (amidohydrolase domain containing 2)
- RPN1 (ribophorin I)
- ZNF83 (zinc finger protein 83)
- ZNF862 (zinc finger protein 862)
- ANGPTL2 (angiopoietin like 2)
- EED (embryonic ectoderm development)
- HFE (homeostatic iron regulator)
- CYB5R1 (cytochrome b5 reductase 1)
- DOP1A (DOP1 leucine zipper like protein A)
- EML3 (EMAP like 3)
- DEFB1 (defensin beta 1)
- CHD3 (chromodomain helicase DNA binding protein 3)
- KAT6A (lysine acetyltransferase 6A)
- DNAJA3 (DnaJ heat shock protein family (Hsp40) member A3)
- SNAPC5 (small nuclear RNA activating complex polypeptide 5)
- FMNL1 (formin like 1)
- ANKRD27 (ankyrin repeat domain 27)
- CENPC (centromere protein C)
- HROB (homologous recombination factor with OB-fold)
- EGFR (epidermal growth factor receptor)
- EDNRB (endothelin receptor type B)
- LPGAT1 (lysophosphatidylglycerol acyltransferase 1)
- BBS4 (Bardet-Biedl syndrome 4)
- DBI (diazepam binding inhibitor, acyl-CoA binding protein)
- KRAS (KRas proto-oncogene, GTPase)
- CCDC40 (coiled-coil domain 40 molecular ruler complex subunit)
- G3BP1 (G3BP stress granule assembly factor 1)
- PGRMC1 (progesterone receptor membrane component 1)
- COX5B (cytochrome c oxidase subunit 5B)
- RALA (RAS like proto-oncogene A)
- AHSP (alpha hemoglobin stabilizing protein)
- ARAP2 (ArfGAP with RhoGAP domain, ankyrin repeat and PH domain 2)
- TMCO1 (transmembrane and coiled-coil domains 1)
- ANKRD10 (ankyrin repeat domain 10)
- CRIM1 (cysteine rich transmembrane BMP regulator 1)
- PMEPA1 (prostate transmembrane protein, androgen induced 1)
- RBPJ (recombination signal binding protein for immunoglobulin kappa J region)
- MYO10 (myosin X)
- FCGBP (Fc gamma binding protein)
- SPR (sepiapterin reductase)
- ATP6V0C (ATPase H+ transporting V0 subunit c)
- CHTOP (chromatin target of PRMT1)
- GJA5 (gap junction protein alpha 5)
- SKIC2 (SKI2 subunit of superkiller complex)
- PLSCR3 (phospholipid scramblase 3)
- STAT5B (signal transducer and activator of transcription 5B)
- KHDC4 (KH domain containing 4, pre-mRNA splicing factor)
- ALDH3A2 (aldehyde dehydrogenase 3 family member A2)
- DUSP1 (dual specificity phosphatase 1)
- FCER1G (Fc epsilon receptor Ig)
- LMX1B (LIM homeobox transcription factor 1 beta)
- CD63 (CD63 molecule)
- PRG4 (proteoglycan 4)
- ADAM28 (ADAM metallopeptidase domain 28)
- DMAC2L (distal membrane arm assembly component 2 like)
- USP6NL (USP6 N-terminal like)
- ATG12 (autophagy related 12)
- EIF2B1 (eukaryotic translation initiation factor 2B subunit alpha)
- SNTB2 (syntrophin beta 2)
- PIK3R3 (phosphoinositide-3-kinase regulatory subunit 3)
- SYDE1 (synapse defective Rho GTPase activating protein 1)
- HDC (histidine decarboxylase)
- PSEN2 (presenilin 2)
- DR1 (down-regulator of transcription 1)
- SFN (stratifin)
- CLPX (caseinolytic mitochondrial matrix peptidase chaperone subunit X)
- TCAF1 (TRPM8 channel associated factor 1)
- INO80B (INO80 complex subunit B)
- ADSL (adenylosuccinate lyase)
- TEX264 (testis expressed 264, ER-phagy receptor)
- HGD (homogentisate 1,2-dioxygenase)
- SLC30A3 (solute carrier family 30 member 3)
- STUB1 (STIP1 homology and U-box containing protein 1)
- ELK4 (ETS transcription factor ELK4)
- RUVBL1 (RuvB like AAA ATPase 1)
- TANC2 (tetratricopeptide repeat, ankyrin repeat and coiled-coil containing 2)
- PSMA7 (proteasome 20S subunit alpha 7)
